Organism: Homo sapiens
Source: Harmonizome dataset CMAP Signatures of Differentially Expressed Genes for Small Molecules
Set type: small molecule perturbation
Association: gene-small molecule associations by differential expression of gene following small molecule perturbation
Measurement: gene expression by microarray

Increased expression (100):
ABAT ABHD8 ACADS ADARB1 ADRA1A AP2S1 APOB ARTN BHMT2 CACNA2D1 CADM1 CASP1 CCL11 CD53 CDH8 CEACAM1 CEACAM7 CELA2A CHGA CHRNA10 CHRNA6 CNNM1 COL9A2 COPG2IT1 CTRC
CYTH1 ERN2 EZH1 F2RL3 FLJ11292 FLT3LG FOXN3 FUZ GPR27 GRM8 GTPBP1 HESX1 HOXA6 HSF1 IDUA IFIH1 IFT54 IL1RN IL2 INPP4A KALRN KCTD14 KHSRP KLRG1 KRAS
KSR1 LEF1 LILRB2 LOC390998 LOC57399 MEG3 MINDY1 MPL MUC5AC NEUROD4 NPIPB3 NRXN2 OPRPN PACRG PARP8 PCDH11Y PDLIM3 PGAP4 PHLDB1 PLPPR4 PRB1 PREX2 PRKACG PTPRF RAP2B
RBFOX1 RPH3AL RPL18 SCG2 SNCA SOCS3 SOCS6 SPTBN5 ST8SIA4 SULT2B1 SYCP2 TAAR5 TAL1 TAPBP TBX2 TCF3 TGFB1 TRIM14 TSHR TSPY1 TXK UBE3A VPS41 ZBTB7A ZNF467

Decreased expression (98):
- ZBTB44 (zinc finger and BTB domain containing 44)
- LOC202181
- OSMR (oncostatin M receptor)
- FOXRED2 (FAD dependent oxidoreductase domain containing 2)
- PPFIA4 (PPFI scaffold protein A4)
- PRM2 (protamine 2)
- CNR2 (cannabinoid receptor 2)
- DNM3 (dynamin 3)
- LINS1 (lines homolog 1)
- H3C11 (H3 clustered histone 11)
- FILIP1L (filamin A interacting protein 1 like)
- RIBC2 (RIB43A domain with coiled-coils 2)
- TSNAXIP1 (translin associated factor X interacting protein 1)
- NDUFAF7 (NADH:ubiquinone oxidoreductase complex assembly factor 7)
- ADGRB2 (adhesion G protein-coupled receptor B2)
- SLC39A7 (solute carrier family 39 member 7)
- ANKRD2 (ankyrin repeat domain 2)
- AMT (aminomethyltransferase)
- CHCHD7 (coiled-coil-helix-coiled-coil-helix domain containing 7)
- USB1 (U6 snRNA biogenesis phosphodiesterase 1)
- CA11 (carbonic anhydrase 11 (inactive))
- AGO4 (argonaute RISC component 4)
- VWA1 (von Willebrand factor A domain containing 1)
- ERCC4 (ERCC excision repair 4, endonuclease catalytic subunit)
- NUDT13 (nudix hydrolase 13)
- SYNE3 (spectrin repeat containing nuclear envelope family member 3)
- KRT20 (keratin 20)
- C9orf40 (chromosome 9 open reading frame 40)
- ANKRD36 (ankyrin repeat domain 36)
- ME3 (malic enzyme 3)
- CDK6 (cyclin dependent kinase 6)
- KLF3 (KLF transcription factor 3)
- B3GALT4 (beta-1,3-galactosyltransferase 4)
- CARD8 (caspase recruitment domain family member 8)
- FHIP2B (FHF complex subunit HOOK interacting protein 2B)
- TRPM4 (transient receptor potential cation channel subfamily M member 4)
- IL15RA (interleukin 15 receptor subunit alpha)
- KLHL28 (kelch like family member 28)
- SLC25A28 (solute carrier family 25 member 28)
- OSR2 (odd-skipped related transciption factor 2)
- RNF19A (ring finger protein 19A, RBR E3 ubiquitin protein ligase)
- SLC22A1 (solute carrier family 22 member 1)
- FAM13C (family with sequence similarity 13 member C)
- CTSK (cathepsin K)
- MBTD1 (mbt domain containing 1)
- ADCY6 (adenylate cyclase 6)
- HAMP (hepcidin antimicrobial peptide)
- CYP39A1 (cytochrome P450 family 39 subfamily A member 1)
- PLAG1 (PLAG1 zinc finger)
- PKD1L1-AS1 (PKD1L1 antisense RNA 1)
- ACE (angiotensin I converting enzyme)
- LINC00597 (long independently transcribed non-coding RNA 597)
- ABL2 (ABL proto-oncogene 2, non-receptor tyrosine kinase)
- FBXW12 (F-box and WD repeat domain containing 12)
- PLEKHB1 (pleckstrin homology domain containing B1)
- ALOX12P2 (arachidonate 12-lipoxygenase pseudogene 2)
- KDM7A (lysine demethylase 7A)
- H3C3 (H3 clustered histone 3)
- PTPRS (protein tyrosine phosphatase receptor type S)
- ALS2CL (ALS2 C-terminal like)
- ZNF528 (zinc finger protein 528)
- RABL6 (RAB, member RAS oncogene family like 6)
- NPPB (natriuretic peptide B)
- SLC20A2 (solute carrier family 20 member 2)
- EMSY (EMSY transcriptional repressor, BRCA2 interacting)
- HOXA1 (homeobox A1)
- ABCG2 (ATP binding cassette subfamily G member 2 (JR blood group))
- DMTN (dematin actin binding protein)
- SH3TC2 (SH3 domain and tetratricopeptide repeats 2)
- HOXA4 (homeobox A4)
- TBX19 (T-box transcription factor 19)
- ABHD17B (abhydrolase domain containing 17B, depalmitoylase)
- CHMP6 (charged multivesicular body protein 6)
- RAPGEFL1 (Rap guanine nucleotide exchange factor like 1)
- DDX60 (DExD/H-box helicase 60)
- OR2F1 (olfactory receptor family 2 subfamily F member 1)
- CTSF (cathepsin F)
- MRPL41 (mitochondrial ribosomal protein L41)
- MYLIP (myosin regulatory light chain interacting protein)
- STAG3L4 (STAG3 cohesin complex component like 4 (pseudogene))
- SPINK1 (serine peptidase inhibitor Kazal type 1)
- LOC100287590
- NPFFR1 (neuropeptide FF receptor 1)
- FBRS (fibrosin)
- RNF125 (ring finger protein 125)
- WASF1 (WASP family member 1)
- PODXL2 (podocalyxin like 2)
- WNT10B (Wnt family member 10B)
- GSTA3 (glutathione S-transferase alpha 3)
- CFAP44 (cilia and flagella associated protein 44)
- ITGB7 (integrin subunit beta 7)
- ICOS (inducible T cell costimulator)
- ABCA3 (ATP binding cassette subfamily A member 3)
- TTLL1 (TTL family tubulin polyglutamylase complex subunit L1)
- PTK6 (protein tyrosine kinase 6)
- ASAP3 (ArfGAP with SH3 domain, ankyrin repeat and PH domain 3)
- EGF (epidermal growth factor)
- SLC5A2 (solute carrier family 5 member 2)

Gene list: droperidol-4629
